Organism: Homo sapiens
Source: Harmonizome dataset Tahoe Therapeutics Tahoe 100M Perturbation Atlas
Set type: drug perturbation
Association: gene-drug perturbation associations by differential expression of gene following drug perturbation
Measurement: gene expression by RNA-seq

Increased expression (100):
- HSP90AA1 (heat shock protein 90 alpha family class A member 1)
- RPL3 (ribosomal protein L3)
- HSPA8 (heat shock protein family A (Hsp70) member 8)
- RPL4 (ribosomal protein L4)
- MYO1E (myosin IE)
- HSP90AB1 (heat shock protein 90 alpha family class B member 1)
- FAT1 (FAT atypical cadherin 1)
- ZSWIM6 (zinc finger SWIM-type containing 6)
- RIMKLB (ribosomal modification protein rimK like family member B)
- EEF1A1 (eukaryotic translation elongation factor 1 alpha 1)
- EEF2 (eukaryotic translation elongation factor 2)
- POTEF (POTE ankyrin domain family member F)
- INTS6 (integrator complex subunit 6)
- NPM1 (nucleophosmin 1)
- ITPRID2 (ITPR interacting domain containing 2)
- EIF4G2 (eukaryotic translation initiation factor 4 gamma 2)
- MYH9 (myosin heavy chain 9)
- LDHA (lactate dehydrogenase A)
- ASPH (aspartate beta-hydroxylase)
- ENO1 (enolase 1)
- CATSPERB (catsper channel auxiliary subunit beta)
- ATP2B1 (ATPase plasma membrane Ca2+ transporting 1)
- PDZD8 (PDZ domain containing 8)
- ACTG1 (actin gamma 1)
- LMO7 (LIM domain 7)
- ARIH1 (ariadne RBR E3 ubiquitin protein ligase 1)
- LOC102724023 (glutamine amidotransferase class 1 domain containing 3B)
- DSPP (dentin sialophosphoprotein)
- PCBP2 (poly(rC) binding protein 2)
- PPP1R15A (protein phosphatase 1 regulatory subunit 15A)
- SLC12A2 (solute carrier family 12 member 2)
- EXT1 (exostosin glycosyltransferase 1)
- TNFRSF21 (TNF receptor superfamily member 21)
- SPINK13 (serine peptidase inhibitor Kazal type 13)
- MYL6 (myosin light chain 6)
- DST (dystonin)
- EIF4B (eukaryotic translation initiation factor 4B)
- APLP2 (amyloid beta precursor like protein 2)
- DUSP4 (dual specificity phosphatase 4)
- HIVEP2 (HIVEP zinc finger 2)
- SERINC5 (serine incorporator 5)
- PARD3B (par-3 family cell polarity regulator beta)
- SPTBN1 (spectrin beta, non-erythrocytic 1)
- PDLIM5 (PDZ and LIM domain 5)
- AHNAK (AHNAK nucleoprotein)
- LOC105378220
- MYO5B (myosin VB)
- DYNC1H1 (dynein cytoplasmic 1 heavy chain 1)
- SLCO1B3-SLCO1B7 (SLCO1B3-SLCO1B7 readthrough)
- ABTB2 (ankyrin repeat and BTB domain containing 2)
- ERRFI1 (ERBB receptor feedback inhibitor 1)
- SPTAN1 (spectrin alpha, non-erythrocytic 1)
- PLK2 (polo like kinase 2)
- SFPQ (splicing factor proline and glutamine rich)
- MCL1 (MCL1 apoptosis regulator, BCL2 family member)
- KRT8 (keratin 8)
- DNAJC5 (DnaJ heat shock protein family (Hsp40) member C5)
- EIF4G1 (eukaryotic translation initiation factor 4 gamma 1)
- CRIM1 (cysteine rich transmembrane BMP regulator 1)
- SPON1 (spondin 1)
- APP (amyloid beta precursor protein)
- IPO7 (importin 7)
- SP100 (SP100 nuclear body protein)
- RPS7 (ribosomal protein S7)
- WNK1 (WNK lysine deficient protein kinase 1)
- NEDD4L (NEDD4 like E3 ubiquitin protein ligase)
- LGALS12 (galectin 12)
- ADAR (adenosine deaminase RNA specific)
- ITGA2 (integrin subunit alpha 2)
- RPS18 (ribosomal protein S18)
- PIK3R3 (phosphoinositide-3-kinase regulatory subunit 3)
- UBR4 (ubiquitin protein ligase E3 component n-recognin 4)
- CCNYL1 (cyclin Y like 1)
- YWHAG (tyrosine 3-monooxygenase/tryptophan 5-monooxygenase activation protein gamma)
- MUC13 (mucin 13, cell surface associated)
- RPL14 (ribosomal protein L14)
- NAB1 (NGFI-A binding protein 1)
- SEMA3C (semaphorin 3C)
- PLEKHG1 (pleckstrin homology and RhoGEF domain containing G1)
- CEMIP (cell migration inducing hyaluronidase 1)
- SQSTM1 (sequestosome 1)
- MPRIP (myosin phosphatase Rho interacting protein)
- PEAK1 (pseudopodium enriched atypical kinase 1)
- AHR (aryl hydrocarbon receptor)
- PLOD2 (procollagen-lysine,2-oxoglutarate 5-dioxygenase 2)
- ARL15 (ARF like GTPase 15)
- AEBP2 (AE binding protein 2)
- SKP1 (S-phase kinase associated protein 1)
- HSPH1 (heat shock protein family H (Hsp110) member 1)
- DNAJA1 (DnaJ heat shock protein family (Hsp40) member A1)
- ITPR3 (inositol 1,4,5-trisphosphate receptor type 3)
- PTPRB (protein tyrosine phosphatase receptor type B)
- NR4A3 (nuclear receptor subfamily 4 group A member 3)
- HUWE1 (HECT, UBA and WWE domain containing E3 ubiquitin protein ligase 1)
- EIF4A1 (eukaryotic translation initiation factor 4A1)
- KRT18 (keratin 18)
- RNF213 (ring finger protein 213)
- ARHGAP42 (Rho GTPase activating protein 42)
- PPP3CA (protein phosphatase 3 catalytic subunit alpha)
- LRRC23 (leucine rich repeat containing 23)

Decreased expression (100):
TPT1, RPS6, EPS8, RPLP1, TMSB10, GAPDH, GPRC5A, THSD4, RPL35A, PTPRR, CALB1, PTMA, HSP90B1, RPL34, MDM2, GOLGA4, RPLP0, RPS8, FLNB, PABPC1, RPS19, PLAC8, RPS23, RPS24, RPS13,
HSPA5, RPLP2, RPS6KA5, RPL12, RPS25, RRBP1, RPL11, RPS29, RPL9, HLA-B, RPL31, RPS21, TTC3, RPL27A, RPL26, RAB1A, RPL8, RPS16, RPL19, RPL36, PPARG, RPL32, CALU, GFPT1, GARS1,
MON2, RPS14, ANXA2, SEC31A, AKAP9, RPL28, RPS11, TAF1D, RBM25, PDIA3, FGD4, ZFAND3, TBL1XR1, FOXO1, S100A6, JMJD1C, GDF15, RPL38, RBPJ, SETD5, COG5, BIRC6, RPS5, MSI2, IER3,
ESYT2, KCNK1, RPL37, S100A10, RBM39, EGR1, AP3B1, TSPAN8, VDAC1, RPL37A, IGF2BP2, TXNRD1, CCNI, IL1RAPL1, MAP4K5, FERMT1, NUCKS1, SHROOM3, RPS27A, RAP1B, LGR5, TAX1BP1, AOPEP, GCC2, PTPN12

Gene list: ETC-206_LoVo
ETC-206 perturbation in LoVo cell line (Tahoe Therapeutics)
